Caudal Serotonergic Neuron-Enriched Genes PMID20071532
Mus musculus, Enrichr library HDSigDB Mouse 2021

Study: PMID:20071532
Set type: gene signatures collected for Huntington's disease research
Resource: https://www.hdinhd.org/

Genes (209):
Aak1, Abcg4, Ablim1, Acaa2, Acot10, Adam19, Adamts12, Adamts16, Adra2a, Akap12, Ankrd13d, Ankrd6, Ano4, Anxa2, Arfgef2, Arfgef3, Arhgap12, Arhgef3, Armcx3, Arx, Atp11a, Atp11b, Atp2c1, Atp8a1, B3galt1,
Bmyc, Bnip2, Btbd3, Btrc, Cacna1b, Cacna1d, Cacna1g, Camk2a, Cavin2, Cbln4, Ccdc85a, Ccnl2, Ccser1, Cd47, Cdkl2, Cfp, Chic1, Clmp, Clstn2, Cnih3, Col25a1, Corin, Cspp1, Dhtkd1, Diras2,
Dlk1, Dmxl2, Dnajc6, Dock11, Dock3, Dock4, Dpp10, Dubr, Dzank1, E2f6, Eea1, Entpd4, Etnk1, Fads3, Fam174b, Fam181b, Fam217b, Fam241a, Far1, Fblim1, Fgf13, Firre, Foxa1, Frem2, Frmd4b,
Gabra2, Gabrb3, Gas5, Gls, Gpr155, Gpx3, Grp, Hdac9, Herc3, Hnrnpa2b1, Hs3st2, Hsd17b11, Hspa12a, Hspa4l, Htr2c, Impact, Irs4, Jakmip2, Kcnc2, Kcp, Kif13a, Kif5a, Klf6, Klhdc10, L1cam,
Lca5, Lonrf2, Lrrtm1, Lrrtm2, Lrrtm3, Lsamp, Lxn, Magel2, Malat1, Map4, Marchf8, Meg3, Megf11, Mgat4a, Minar1, Mlf1, Mvb12b, Ncam1, Nek7, Nell1, Nell2, Nfat5, Nr3c1, Nrbp2, Ntm,
Ntn1, Nwd2, Paxbp1, Pclo, Pfkp, Phka1, Pkd2l1, Plekha2, Pnisr, Pnma2, Ppp1r9a, Prkg2, Prpf4b, Prr14l, Ptchd1, Ptpro, Ptprt, Ptprz1, Rbm26, Rcan2, Reln, Ret, Rev3l, Rfx4, Rgs17,
Rimklb, Rit2, Rmdn3, Rnpc3, Rock1, Rpl30, Rsrc1, Rsrp1, Sacs, Sclt1, Scn9a, Sec62, Sema4d, Sema4f, Sgip1, Sh3bp4, Shh, Shisa9, Sirpa, Slc36a4, Slc4a10, Slc8a1, Snap25, Sncg, Snhg11,
Spon1, Spsb1, Srsf7, Stard9, Syn3, Tbc1d23, Tdrd7, Tent5a, Tm4sf1, Tmem191, Tmem74, Tox2, Tpd52, Trh, Trmt9b, Tro, Tsc22d1, Tshz3, Ttll7, Tub, Unc13b, Usp32, Vat1l, Vtn, Wnt4,
Wscd2, Zbtb4, Zc3h7a, Zdhhc14, Zdhhc2, Zdhhc22, Zmat1, Znrf2, Zzef1
